Set: CPC006 MCF7 24H-fluspirilen-4.21
Species: Homo sapiens
Database: Enrichr library LINCS L1000 Chem Pert
Set type: genes differentially expressed after treatment with a drug or compound
Resource: https://clue.io/

Up-regulated or higher (65):
- ABL1 (ABL proto-oncogene 1, non-receptor tyrosine kinase)
- ADH5 (alcohol dehydrogenase 5 (class III), chi polypeptide)
- AOX1 (aldehyde oxidase 1)
- ARHGAP28 (Rho GTPase activating protein 28)
- ATP2B3 (ATPase plasma membrane Ca2+ transporting 3)
- BATF (basic leucine zipper ATF-like transcription factor)
- CA12 (carbonic anhydrase 12)
- CACYBP (calcyclin binding protein)
- CBFA2T2 (CBFA2/RUNX1 partner transcriptional co-repressor 2)
- CDC20 (cell division cycle 20)
- CDH3 (cadherin 3)
- CEP68 (centrosomal protein 68)
- CFAP45 (cilia and flagella associated protein 45)
- CHRDL1 (chordin like 1)
- CLU (clusterin)
- COMMD8 (COMM domain containing 8)
- CR2 (complement C3d receptor 2)
- CTNNAL1 (catenin alpha like 1)
- CXCL11 (C-X-C motif chemokine ligand 11)
- CXCR4 (C-X-C motif chemokine receptor 4)
- DBP (D-box binding PAR bZIP transcription factor)
- DLGAP1 (DLG associated protein 1)
- DLGAP4 (DLG associated protein 4)
- DNMT1 (DNA methyltransferase 1)
- DSG2 (desmoglein 2)
- DTL (denticleless E3 ubiquitin protein ligase adapter)
- EDA2R (ectodysplasin A2 receptor)
- ENSA (endosulfine alpha)
- EP400 (E1A binding protein p400)
- FOXC2 (forkhead box C2)
- FSD1 (fibronectin type III and SPRY domain containing 1)
- FUBP1 (far upstream element binding protein 1)
- GGCX (gamma-glutamyl carboxylase)
- GHR (growth hormone receptor)
- GMNN (geminin DNA replication inhibitor)
- GRM1 (glutamate metabotropic receptor 1)
- HNRNPH2 (heterogeneous nuclear ribonucleoprotein H2)
- HTR3A (5-hydroxytryptamine receptor 3A)
- HTR5A (5-hydroxytryptamine receptor 5A)
- INO80B (INO80 complex subunit B)
- ITCH (itchy E3 ubiquitin protein ligase)
- ITGA4 (integrin subunit alpha 4)
- ITGB1BP1 (integrin subunit beta 1 binding protein 1)
- KARS1 (lysyl-tRNA synthetase 1)
- KBTBD2 (kelch repeat and BTB domain containing 2)
- KCND3 (potassium voltage-gated channel subfamily D member 3)
- MAGI1 (membrane associated guanylate kinase, WW and PDZ domain containing 1)
- MIA2 (MIA SH3 domain ER export factor 2)
- MPZL1 (myelin protein zero like 1)
- MSH6 (mutS homolog 6)
- NAXD (NAD(P)HX dehydratase)
- NOTCH1 (notch receptor 1)
- NPEPL1 (aminopeptidase like 1)
- OSBPL7 (oxysterol binding protein like 7)
- PCBD1 (pterin-4 alpha-carbinolamine dehydratase 1)
- PPP1R14B (protein phosphatase 1 regulatory inhibitor subunit 14B)
- REEP4 (receptor accessory protein 4)
- RPA1 (replication protein A1)
- RREB1 (ras responsive element binding protein 1)
- SFRP1 (secreted frizzled related protein 1)
- TJAP1 (tight junction associated protein 1)
- TXNRD1 (thioredoxin reductase 1)
- XRCC4 (X-ray repair cross complementing 4)
- YME1L1 (YME1 like 1 ATPase)
- ZNF148 (zinc finger protein 148)

Down-regulated or lower (14):
ADCY2, AP3D1, ARHGAP28, ARID1A, ATF4, BABAM2, C6orf62, CCDC93, CD53, CD55, CENPM, CSNK1A1, MBNL1, PPP4C
